# BA-41-QF30_1uM

Organism: Homo sapiens
Source: Harmonizome dataset NIBR DRUG-seq U2OS MoA Box Gene Expression Profiles
Set type: drug perturbation
Association: gene-drug perturbation associations by differential expression of gene following drug perturbation
Measurement: gene expression by RNA-seq

Dose=1uM, N-[[2-(2,6-dioxopiperidin-3-yl)-1-oxo-3H-isoindol-5-yl]methyl]-2-phenylacetamide (Novartis, 162651960)

Increased expression (16):
RPS19 MYL12B RPLP1 UQCR11 RPS15 FAU RPS27 RPS3 UBL5 RPL35A RPL18 COX6B1 RPL37 MZT2B RPL38 MT1E

Decreased expression (16):
- RPL11 (ribosomal protein L11)
- NFKBIA (NFKB inhibitor alpha)
- RXYLT1 (ribitol xylosyltransferase 1)
- ZNF740 (zinc finger protein 740)
- MAGED1 (MAGE family member D1)
- RBPJ (recombination signal binding protein for immunoglobulin kappa J region)
- MYL6 (myosin light chain 6)
- LRRC37B (leucine rich repeat containing 37B)
- CDC20 (cell division cycle 20)
- UBAP2 (ubiquitin associated protein 2)
- MCM3 (minichromosome maintenance complex component 3)
- PMEPA1 (prostate transmembrane protein, androgen induced 1)
- SERPINE1 (serpin family E member 1)
- HRNR (hornerin)
- COL1A1 (collagen type I alpha 1 chain)
- TOR1B (torsin family 1 member B)

Link: https://pubchem.ncbi.nlm.nih.gov/compound/162651960
